Gene set: CPC006 HA1E 6H-akti-1/2-9.1
Species: Homo sapiens
Database: Enrichr library LINCS L1000 Chem Pert
Set type: genes differentially expressed after treatment with a drug or compound
Resource: https://clue.io/

Up-regulated or higher (45):
- AOX1 (aldehyde oxidase 1)
- C5 (complement C5)
- CA4 (carbonic anhydrase 4)
- CAPN10 (calpain 10)
- CCDC144A (coiled-coil domain containing 144A)
- CDH3 (cadherin 3)
- CEP76 (centrosomal protein 76)
- CHAC1 (ChaC glutathione specific gamma-glutamylcyclotransferase 1)
- CHRDL1 (chordin like 1)
- COPS8 (COP9 signalosome subunit 8)
- CPD (carboxypeptidase D)
- CTF1 (cardiotrophin 1)
- CXCR4 (C-X-C motif chemokine receptor 4)
- DEFB1 (defensin beta 1)
- FAM149B1 (family with sequence similarity 149 member B1)
- FERMT2 (FERM domain containing kindlin 2)
- FSD1 (fibronectin type III and SPRY domain containing 1)
- HK1 (hexokinase 1)
- HSPA14 (heat shock protein family A (Hsp70) member 14)
- HTR5A (5-hydroxytryptamine receptor 5A)
- IFNGR1 (interferon gamma receptor 1)
- IGHM (immunoglobulin heavy constant mu)
- IGHMBP2 (immunoglobulin mu DNA binding protein 2)
- ITIH3 (inter-alpha-trypsin inhibitor heavy chain 3)
- KCNQ2 (potassium voltage-gated channel subfamily Q member 2)
- MAPK1IP1L (mitogen-activated protein kinase 1 interacting protein 1 like)
- MYCBP2 (MYC binding protein 2)
- NAXD (NAD(P)HX dehydratase)
- NOTCH1 (notch receptor 1)
- NPHP1 (nephrocystin 1)
- NPHP4 (nephrocystin 4)
- NQO2 (N-ribosyldihydronicotinamide:quinone dehydrogenase 2)
- NR0B2 (nuclear receptor subfamily 0 group B member 2)
- NR4A1 (nuclear receptor subfamily 4 group A member 1)
- NRXN3 (neurexin 3)
- PATJ (PATJ crumbs cell polarity complex component)
- PHKA1 (phosphorylase kinase regulatory subunit alpha 1)
- PSORS1C2 (psoriasis susceptibility 1 candidate 2)
- PTK2B (protein tyrosine kinase 2 beta)
- RAF1 (Raf-1 proto-oncogene, serine/threonine kinase)
- TBC1D1 (TBC1 domain family member 1)
- TSKU (tsukushi, small leucine rich proteoglycan)
- USP15 (ubiquitin specific peptidase 15)
- VAMP2 (vesicle associated membrane protein 2)
- WASHC3 (WASH complex subunit 3)

Down-regulated or lower (28):
ABCD1, AGPAT4, ARHGAP25, ARID5B, ASAP3, ASGR2, BABAM2, BBS7, CADM4, CASP1, CENPC, CLDN7, COBLL1, DOK4, DSCR4, EED, ESRRA, ESS2, FGFR2, FRMD8, GGTLC2, GPATCH8, HEG1, HLTF, HOXA10,
ZNF821, ZNF83, ZNF862
